Gene set: CPC004 HCC515 24H-thiethylperazine dimalate-10.0
Species: Homo sapiens
Database: Enrichr library LINCS L1000 Chem Pert
Set type: genes differentially expressed after treatment with a drug or compound
Resource: https://clue.io/

Up-regulated or higher (142):
- UBR7 (ubiquitin protein ligase E3 component n-recognin 7)
- PIGF (phosphatidylinositol glycan anchor biosynthesis class F)
- ASPN (asporin)
- LAMP2 (lysosome associated membrane protein 2)
- ZNF33B (zinc finger protein 33B)
- ADGRG1 (adhesion G protein-coupled receptor G1)
- MYCBP2 (MYC binding protein 2)
- ZNF407 (zinc finger protein 407)
- GNB1L (G protein subunit beta 1 like)
- RBPMS (RNA binding protein, mRNA processing factor)
- PSG3 (pregnancy specific beta-1-glycoprotein 3)
- NOX1 (NADPH oxidase 1)
- NOP56 (NOP56 ribonucleoprotein)
- OGT (O-linked N-acetylglucosamine (GlcNAc) transferase)
- KIR3DL1 (killer cell immunoglobulin like receptor, three Ig domains and long cytoplasmic tail 1)
- NPAS1 (neuronal PAS domain protein 1)
- DYSF (dysferlin)
- BAIAP2 (BAR/IMD domain containing adaptor protein 2)
- ALDH1L1 (aldehyde dehydrogenase 1 family member L1)
- HTR5A (5-hydroxytryptamine receptor 5A)
- QTGAL (queuosine-tRNA galactosyltransferase)
- GMFB (glia maturation factor beta)
- CPSF4 (cleavage and polyadenylation specific factor 4)
- PLA2G2E (phospholipase A2 group IIE)
- TCTN1 (tectonic family member 1)
- SOS2 (SOS Ras/Rho guanine nucleotide exchange factor 2)
- KCTD14 (potassium channel tetramerization domain containing 14)
- P2RY2 (purinergic receptor P2Y2)
- NRP2 (neuropilin 2)
- IQGAP1 (IQ motif containing GTPase activating protein 1)
- TCP11L1 (t-complex 11 like 1)
- PNP (purine nucleoside phosphorylase)
- KAZN (kazrin, periplakin interacting protein)
- DNMT1 (DNA methyltransferase 1)
- TIMP3 (TIMP metallopeptidase inhibitor 3)
- IDH3A (isocitrate dehydrogenase (NAD(+)) 3 catalytic subunit alpha)
- AKAP13 (A-kinase anchoring protein 13)
- SHTN1 (shootin 1)
- FAM182B (family with sequence similarity 182 member B)
- PCNA (proliferating cell nuclear antigen)
- NSDHL (NAD(P) dependent 3-beta-hydroxysteroid dehydrogenase NSDHL)
- COPS8 (COP9 signalosome subunit 8)
- ZBTB24 (zinc finger and BTB domain containing 24)
- DBI (diazepam binding inhibitor, acyl-CoA binding protein)
- KLHL9 (kelch like family member 9)
- NPHP4 (nephrocystin 4)
- TCEAL4 (transcription elongation factor A like 4)
- PGAM1 (phosphoglycerate mutase 1)
- KCNQ2 (potassium voltage-gated channel subfamily Q member 2)
- GNG5 (G protein subunit gamma 5)
- TAPBPL (TAP binding protein like)
- ITGA2 (integrin subunit alpha 2)
- WSB1 (WD repeat and SOCS box containing 1)
- INO80B (INO80 complex subunit B)
- PSMF1 (proteasome inhibitor subunit 1)
- RGS9 (regulator of G protein signaling 9)
- MVB12B (multivesicular body subunit 12B)
- KCNK5 (potassium two pore domain channel subfamily K member 5)
- DLD (dihydrolipoamide dehydrogenase)
- HSPG2 (heparan sulfate proteoglycan 2)
- KLHL35 (kelch like family member 35)
- TBC1D1 (TBC1 domain family member 1)
- NR4A1 (nuclear receptor subfamily 4 group A member 1)
- C2CD5 (C2 calcium dependent domain containing 5)
- TXNRD1 (thioredoxin reductase 1)
- IDUA (alpha-L-iduronidase)
- P2RY13 (purinergic receptor P2Y13)
- CXCR4 (C-X-C motif chemokine receptor 4)
- CRTAP (cartilage associated protein)
- CEP104 (centrosomal protein 104)
- ITPR1 (inositol 1,4,5-trisphosphate receptor type 1)
- ITGA4 (integrin subunit alpha 4)
- POLR2I (RNA polymerase II subunit I)
- TCF12 (transcription factor 12)
- IPO7 (importin 7)
- RTN3 (reticulon 3)
- CLCNKB (chloride voltage-gated channel Kb)
- IL6ST (interleukin 6 cytokine family signal transducer)
- L1CAM (L1 cell adhesion molecule)
- KCNJ5 (potassium inwardly rectifying channel subfamily J member 5)
- PIN1P1 (peptidylprolyl cis/trans isomerase, NIMA-interacting 1 pseudogene 1)
- ZNF329 (zinc finger protein 329)
- PPP1R7 (protein phosphatase 1 regulatory subunit 7)
- PRKG1 (protein kinase cGMP-dependent 1)
- ANGEL2 (angel homolog 2)
- KDM3A (lysine demethylase 3A)
- TAX1BP1 (Tax1 binding protein 1)
- ADRA2B (adrenoceptor alpha 2B)
- POU4F3 (POU class 4 homeobox 3)
- COPS7B (COP9 signalosome subunit 7B)
- CEP76 (centrosomal protein 76)
- NFYA (nuclear transcription factor Y subunit alpha)
- CRBN (cereblon)
- IFNA2 (interferon alpha 2)
- NPR1 (natriuretic peptide receptor 1)
- ABHD6 (abhydrolase domain containing 6, acylglycerol lipase)
- LY75 (lymphocyte antigen 75)
- KLHL27 (kelch like family member 27)
- ATOSB (atos homolog B)
- PRPF18 (pre-mRNA processing factor 18)
- NPRL3 (NPR3 like, GATOR1 complex subunit)
- TJAP1 (tight junction associated protein 1)
- NCR1 (natural cytotoxicity triggering receptor 1)
- SRCAP (Snf2 related CREBBP activator protein)
- HUS1 (HUS1 checkpoint clamp component)
- HUNK (hormonally up-regulated Neu-associated kinase)
- LGALS8 (galectin 8)
- AAGAB (alpha and gamma adaptin binding protein)
- LEPR (leptin receptor)
- ATP6V0A1 (ATPase H+ transporting V0 subunit a1)
- OSM (oncostatin M)
- MAPK1IP1L (mitogen-activated protein kinase 1 interacting protein 1 like)
- IL12A (interleukin 12A)
- SFRP1 (secreted frizzled related protein 1)
- PRKX (protein kinase cAMP-dependent X-linked catalytic subunit)
- TM4SF1 (transmembrane 4 L six family member 1)
- BAG3 (BAG cochaperone 3)
- PPP1R14B (protein phosphatase 1 regulatory inhibitor subunit 14B)
- PITX3 (paired like homeodomain 3)
- YRDC (yrdC N6-threonylcarbamoyltransferase domain containing)
- OSBPL7 (oxysterol binding protein like 7)
- IL13RA1 (interleukin 13 receptor subunit alpha 1)
- GPATCH8 (G-patch domain containing 8)
- P2RY14 (purinergic receptor P2Y14)
- ITGB1BP1 (integrin subunit beta 1 binding protein 1)
- CPD (carboxypeptidase D)
- MTERF4 (mitochondrial transcription termination factor 4)
- PRNP (prion protein (Kanno blood group))
- CCDC30 (coiled-coil domain containing 30)
- NRXN2 (neurexin 2)
- YME1L1 (YME1 like 1 ATPase)
- PLCE1 (phospholipase C epsilon 1)
- PPP2R5D (protein phosphatase 2 regulatory subunit B'delta)
- ORC1 (origin recognition complex subunit 1)
- MOG (myelin oligodendrocyte glycoprotein)
- PIP4K2A (phosphatidylinositol-5-phosphate 4-kinase type 2 alpha)
- MSX1 (msh homeobox 1)
- INTS9 (integrator complex subunit 9)
- OR10J1 (olfactory receptor family 10 subfamily J member 1)
- MRPL24 (mitochondrial ribosomal protein L24)
- PEBP1 (phosphatidylethanolamine binding protein 1)
- IFNA14 (interferon alpha 14)

Down-regulated or lower (62):
ABCD1 ACSBG1 ACSL5 ACTB ADCY2 AHNAK AP1M2 AP3S2 APRT AQP1 ARL2BP ATP2B1 ATP6V1E1 ATXN3 BABAM2 BAHCC1 BCL7A BFAR BTNL2 CDKN1C CENPM CEP83 CIB2 CLDN7 COL5A3
CREBBP CYBB CYP17A1 DHRS2 DPT DPYD DSCR4 EHD1 EMC7 F11R FOXJ3 GGA1 GOLGB1 GPATCH8 GREM2 GYPB GZMK HCN2 HHEX HLA-DMA HNF4A HSD17B12 IDH2 IGF2R IKBKB
IPO13 PPIG PPP1R17 PPP2R5A RAB15 SLC39A4 SOX4 SPR TMEM267 TNFRSF4 ZNF862 ZNF91
